NFATC3 OE MOUSE GSE58960 CREEDSID GENE 1416 UP
Mus musculus (genes given as human orthologs), ChEA3 benchmark signatures

Content: genes that go up after a single transcription factor is knocked out, knocked down or overexpressed (GEO study)

Genes (261):
ACSL4, ACTB, ACTN4, ADSS2, AGPAT4, ALDH9A1, ANAPC10, ANLN, ANXA2, ANXA5, AP1S2, APCDD1, ARF1, ARL6IP1, ASNS, ASNSD1, ATP1B1, ATP1B3, ATP5MK, BEX1, BEX3, BEX4, BMP4, BNIP3, BTG2,
CALM1, CANX, CAPN2, CAV1, CBFB, CCN2, CCNG1, CD81, CD9, CDC14B, CDC20, CDC50B, CDH1, CDIPT, CKS1B, CLDN7, CLTA, CNIH1, CNN3, COBLL1, COL4A1, COL4A2, COX4I1, CPE, CRABP2,
CST3, CTBP2, CTSL, CYP26A1, DDAH1, DDIT4, DMKN, DNMT3B, DPYSL2, DSTN, DUSP1, DUSP16, DUSP6, EGR1, EHD1, EID2, EIF3I, EIF4G2, EMP1, EOMES, EPCAM, ERO1A, F2R, FABP5, FAM3C,
FAT1, FBXW11, FEM1B, FKBP9, FN1, FOLR1, GAB1, GAPDH, GCSH, GJA1, GLUD1, GMNN, GNAI3, GNG10, GOT1, GPX1, GSN, GSTO1, GYG1, H2AZ1, H3-3B, HCFC1R1, HMGB3, HMGCS1, HNRNPUL1,
HSD17B11, HSD17B12, HSPA1B, HSPA5, HSPB1, HTRA1, ID1, ID2, IDH1, IER3, IFRD1, IGF2, ITM2A, ITM2B, ITM2C, IVNS1ABP, KCNK6, KDELR3, KPNA2, KRT19, LDHA, LDHB, LGALS1, LGALS7, LONRF1,
M6PR, MAGEB16, MANF, MARCKSL1, ME1, METTL9, MKI67, MMADHC, MORF4L2, MOXD1, MPZL2, MRFAP1, MRPS6, MTARC2, MYADM, MYCN, MYL6, MYO18A, MYO1C, NABP1, NAF1, NID2, NIPSNAP3B, NLK, NR1I4,
NUPR1, ODC1, OSTC, P4HB, PACSIN2, PCBD1, PDCD6, PDHA1, PDZRN3, PERP, PFN1, PGK1, PHLDA1, PIGQ, PIK3CD, PLAC8, PLP2, PMP22, PMVK, PNP, POLR1D, POU4F2, PPIC, PPP1CC, PROCR,
PROM1, PSENEN, PSMD5, PSME2, PTBP3, PTGR1, PTP4A2, PTTG1, PYGL, QDPR, RAB5A, RANGRF, RAP1A, RAPGEF2, RBBP7, RBMS1, RCAN1, RDX, RHEB, RNF128, RNF7, RNPS1, RPL19, RPL23A, RPL27A,
RPL32, RPLP1, RPS12, RPS20, RPS21, RPS24, RPS27A, RPS28, RRAS2, S100A10, S100A11, S100A6, S100G, SAT1, SDC4, SELENOS, SERPINE1, SFMBT2, SFTPD, SGK1, SH3GL3, SLC25A4, SLC2A1, SLC2A3, SLC38A4,
SLC5A3, SMAD6, SNAP47, SNRPE, SNX2, SNX5, SPCS3, SPINT2, SPRY2, SPTSSA, SQLE, SRSF9, SSR3, STARD8, TCEAL9, TFPI, TJP1, TM6SF1, TM9SF2, TMA7, TMEM128, TMSB4X, TNKS2, TPI1, TPM4,
TSC22D1, TSPAN3, TSPAN6, TUSC3, TVP23B, UBC, UBE2E1, UGDH, WDR26, WDR75, ZFP36L1
